Gene list: LJP006 SKBR3 3H-PI-103-3.33
Species: Homo sapiens
Database: Enrichr library LINCS L1000 Chem Pert
Set type: genes differentially expressed after treatment with a drug or compound
Resource: https://clue.io/

Up-regulated or higher (56):
AGR2, ALDH1A1, ATP10B, C1R, C1S, CLCA1, CLEC2B, CTSK, DCN, DMBT1, EXPH5, FABP1, FABP5, FXYD3, GALNT6, GARRE1, GLUL, GPX2, IFITM1, IGFBP2, IL6ST, ISLR, JUP, KLK11, KRT20,
LAMB1, LGALS3BP, MBNL2, MECOM, MSLN, MTUS1, MUC5B, NUPR1, PLA2G2A, PLCB4, PLTP, PTCH1, PTGS1, RELN, RHOBTB3, RHOV, SERPINF1, SFRP4, SLC26A2, SPARC, SPRY1, SRD5A1, TFF1, TFF3, TFPI2,
TLCD3A, TLE1, TOB1, TSPAN4, TSPAN8, WNT5A

Down-regulated or lower (19):
ITGAE, ADO, TCL1A, CCN3, EREG, PUF60, JADE2, PPP3CA, CYP51A1, YWHAZ, ALOX5, PEG10, EIF5A, RBM15B, GLIPR1, SPP1, CDC25A, DNAJB1, CNN3
